Gene set: AA-18-BW97_10uM
Species: Homo sapiens
Database: Harmonizome dataset NIBR DRUG-seq U2OS MoA Box Gene Expression Profiles
Description: Dose=10uM, Phentolamine, alpha-Adrenoceptor Antagonists targeting ADRA1B (Novartis, 5775)
Link: https://pubchem.ncbi.nlm.nih.gov/compound/5775
Set type: drug perturbation
Association: gene-drug perturbation associations by differential expression of gene following drug perturbation
Measurement: gene expression by RNA-seq

Increased expression (1):
LGALS3BP
